Organism: Homo sapiens
Source: Enrichr library LINCS L1000 Chem Pert Consensus Sigs
Set type: genes differentially expressed after treatment with a drug or compound
Resource: https://maayanlab.cloud/sigcom-lincs/#/Download

Up-regulated or higher (243):
CEBPZ, NUSAP1, PCP4, PUM3, DPYSL2, PYCR1, ZNF274, FABP5, ROR1, BMP4, PMM2, SLITRK5, DHFR, PTCH1, RXYLT1, PHB2, HACD1, TOP2A, EPHX2, ID4, RAC2, LSS, ETS1, TAF7, SORD,
TNFAIP2, TSPAN12, PRPF19, LRPPRC, RPIA, CHKA, CTSW, ACTR2, EIF3B, BTN3A2, ITGAE, HNRNPA1, ITGA8, SMC1A, CRTAM, EHMT2, SSBP2, PRSS21, EYA2, TARBP1, STAP2, UPF3A, TSPAN4, TIMM17A, MAP7,
SRD5A1, ENPP2, ETV1, IDO1, SNRPE, TCTA, SLIT2, MTA1, NR2F1, GRIA2, KIF14, LGALS2, ENO2, ASPM, RRS1, BSPRY, NCK1, NKG7, NOP56, FEN1, PILRB, RAD23B, EHF, HNRNPA0, PFKP,
SLC27A5, TCERG1, DDAH1, PURA, HSPA5, AGR2, TOM1L1, NELFB, NPIPB3, CALD1, KIF5C, HIRA, OARD1, LCN2, KAZN, CTBP2, MLF2, PRUNE2, SLC37A4, NKX3-1, NOP16, GSPT1, PRMT1, AMDHD2, SORBS2,
HSPA9, POLR2I, COL4A3, LRIF1, UBE2G2, ATP8B1, C2CD5, GALNT14, TRAPPC3, L1CAM, METRN, GNAI1, TGM2, SLC6A14, PACSIN2, SRSF1, SRSF7, CXCL3, LUC7L3, NUPR1, PRF1, CD81, PITX1, RAB27A, U2AF1,
LUM, NPR3, TBL1X, C1RL, KLRK1, ELP5, PPFIBP1, CXCL9, ZNF146, AXIN1, EXT1, ODC1, MYO5C, ASNS, UBP1, ACTC1, HNRNPH3, GZMA, ANP32E, FUS, LDHB, CCNB1IP1, FBXL14, ANKRD10, FBXW2,
SLC39A6, TRAF5, KLK2, FOLR1, ISL1, RBPMS, PPM1H, HAS2, KLK3, RNF167, CD8A, GZMH, FLNA, CST7, ADARB1, YME1L1, SCYL3, CHD7, ZNF544, TPI1, MEIS2, ACTN1, REPIN1, MID1, MS4A3,
SLCO1B3, STK39, LSM7, MCM3, APEX1, NBEA, PLK2, SNX7, BCHE, PSRC1, MICAL1, KIF20A, GZMK, CFB, BIK, MPHOSPH8, CXCR4, UBE2C, HHEX, LMNB2, WASL, HNRNPA2B1, FMO2, NAA15, SINHCAF,
POLG2, EVL, CXCL2, NEK2, PPL, C1QBP, HPN, ESF1, AGPAT5, MS4A1, DBF4, COG7, NTHL1, MAGEB2, GANAB, KCTD12, BCLAF1, PENK, SLC27A2, CCL19, CDC6, CCDC86, C7, CXCL1, SET,
MAT2A, GALNT12, KRT7, DDX42, BCL2, PAXIP1, AUTS2, TARP, MLPH, TMC5, SIRT3, SNX1, RNF125, CXCL13, CKB, RGS13, CD27, ANP32A

Down-regulated or lower (250):
SP110, CADM1, HOPX, TWIST1, AKR1C3, TNFAIP6, MGP, PTPRN2, AOC1, RASSF2, S100A7, SRPX2, CTSK, MT1G, DLK1, MDK, PALMD, HBB, SERPINA1, TLR4, GPR137B, JAM3, LXN, CXCL8, COLEC12,
CHIC2, AQP1, STK10, OLFML3, SNX13, EDN3, TPBG, MMP19, SDC4, COX7A1, TRAF3IP2, POSTN, OPHN1, DHRS3, MX1, IL1R1, UROD, TMEM176A, NUDT11, SH3GLB1, CD53, AKR1C1, SNAI2, HSPA2, GALC,
GAS1, PDLIM4, CD55, ADIRF, CREM, RALB, SASH1, THBS2, CLIC4, SAT1, PAMR1, LY86, PKP1, NPTX2, TUBB2A, CAMK2N1, FZD10, LPAR1, SQSTM1, CLEC2B, TFF3, SFRP1, TF, CD36, TBX3,
HIGD1A, KLK6, KDM5D, HMOX1, PDGFC, CD86, BTG3, TGFBI, PLLP, KRT6B, SDC2, QKI, CYTL1, ITM2C, SDC1, ZMAT3, TOB1, CRYBG1, FBN2, SPP1, PTX3, PLPPR4, DEFB1, IFNGR2, GSTM3,
SGK1, MBTPS1, GREM1, VSNL1, SLC2A10, CA2, EFHD1, LEPROT, PELI1, MAP1LC3B, TMEM176B, NTRK2, FN1, CPQ, TMBIM1, TRPS1, DDX3Y, INHBA, CRABP1, BEX1, THBS1, APOD, ACSL1, TXNDC9, AREG,
CEBPB, TCTN2, LY96, MYBPC1, COX5B, RGS10, CXCL14, TIPARP, IL1RN, EVI2A, GJA1, RPS4Y1, C3AR1, S100A9, SCGB2A2, F13A1, CDKN1A, SERPINA5, CCN2, DOK5, TSPAN8, CFI, PCOLCE, HSPB8, FPR1,
TM4SF1, HLA-B, SERPINA3, GSTO1, CLTB, ANPEP, IFI27, PPBP, RCAN1, RGCC, FOXG1, ACTA2, EIF1AY, MT2A, SRPX, PSMD2, SRGN, RAMP1, IGFBP5, MT1H, MT1X, GATM, DSG3, THBS4, KLF4,
LIPA, SELENOP, TMEM45A, IPO13, PTHLH, TYROBP, MOXD1, MT1HL1, PHLDA3, TP53I3, EAPP, C5AR1, GDF15, RAP1GAP, LAGE3, HAT1, CD93, DAXX, AKR7A2, FABP7, FCGBP, EGR3, DKK3, TCEA2, RNASET2,
S100A8, RAB40B, A2M, LYPD3, ISG15, RNASE1, LYZ, WBP1L, MMP1, KRT23, MT1F, BAALC, IFI6, FCGRT, LGALS4, LIMS1, CALML3, BCL2A1, KCNJ2, IER3, MMD, IFIT1, CCK, ITM2A, SERPINI1,
GABARAPL1, NPAS2, PMEPA1, LYPD1, MAL, LYVE1, TSC22D3, AKR1B10, FBXO2, IL17RB, SPOCK1, TRIM8, TRIM29, FCGR2A, RAPGEF2, SAMSN1, PCK1, LMNA, MT1E, ANXA1, ACAA2, BIRC2, HSBP1, TLE4, SIRPA

Gene list: Guanadrel
